CCR7
Homo sapiens, Harmonizome dataset LINCS L1000 CMAP CRISPR Knockout Consensus Signatures

chemokine (C-C motif) receptor 7. The protein encoded by this gene is a member of the G protein-coupled receptor family. This receptor was identified as a gene induced by the Epstein-Barr virus (EBV), and is thought to be a mediator of EBV effects on B lymphocytes. This receptor is expressed in various lymphoid tissues and activates B and T lymphocytes. It has been shown to control the migration of memory T cells to inflamed tissues, as well as stimulate dendritic cell maturation. The chemokine (C-C motif) ligand 19 (CCL19/ECL) has been reported to be a specific ligand of this receptor. Signals mediated by this receptor regulate T cell homeostasis in lymph nodes, and may also function in the activation and polarization of T cells, and in chronic inflammation pathogenesis. Alternative splicing of this gene results in multiple transcript variants. [provided by RefSeq, Sep 2014] (NCBI Entrez Gene Database, 1236)

Link: https://ncbi.nlm.nih.gov/gene/1236
Set type: gene perturbation
Association: gene-gene associations by differential expression of gene A following perturbation of gene B
Measurement: gene expression by L1000 assay

Increased expression (250):
SERPINF1, HSPB1, CHAC1, TMEM158, FABP5, PLA2G2A, P2RY14, ACTB, WASHC4, A2M, MS4A6A, MAN2A1, CXCL9, PMP22, NAV3, TRIB2, CXCL13, ADAMDEC1, IGFBP5, CD36, SPON2, IKBKE, CHI3L2, LEF1, NPY1R,
TYRP1, LUM, SNAP25, XPO7, LXN, VSNL1, REG1A, TLR4, CXCL14, CX3CR1, PHACTR2, LSM5, RNASE6, FCMR, F13A1, PFDN4, PMEL, SELENOF, DCT, LYZ, CLCA1, SUB1, CCDC86, TXLNA, CD2,
CNN3, AIM2, ALDH1A1, SMPDL3A, GZMA, GREB1, KRT10, CD84, REG3A, PRKAR2B, HSPB8, TRA2A, PLXNC1, GNA11, GAL, ASPN, KRT1, TCTA, PDLIM1, C1S, SIAH2, BEX1, THOC7, SLC46A3, OLFM1,
SELENOP, CHGA, DCLK1, UBB, CTH, SKIC3, CST3, FCGBP, MEN1, RGS4, COL15A1, AP1S2, LY96, RRAGA, TYR, MS4A4A, CSTA, ADAT1, SORD, IRF8, HEBP2, C1QB, STMN2, NEFM, ARPC3,
LDOC1, CXCL10, PLOD2, PLTP, FKBP11, MRPS30, VAMP1, GZMK, ANP32E, NES, POLR1D, SERPING1, CD3E, TMEM126B, RELN, LY86, GNAO1, MGST2, KRT2, NPY, ALG8, YTHDC2, DEFA5, EDEM3, HNMT,
YWHAH, NUSAP1, HOPX, DNAJA3, TLK2, CEP15, GET1, PKIG, ANKRD10, ASNS, CNTNAP2, NOTCH2NLA, COX6A1, COXFA4, CITED1, MMP11, ITGAE, ALDH1A2, GTF2H5, PANK3, IDO1, FASN, CAAP1, SPINK4, GNG10,
ALG6, RARRES2, CHPT1, ITGA7, TFPI, REG1B, CD27, LTN1, LRRC37A3, EPB41L3, AGT, PLK2, TNS3, ST3GAL6, ALDOC, TZMP1, DMTF1, SLC16A1, MARCHF3, TRMT2B, IGFBP1, CORO1B, RPS17, CTSH, ENO2,
TIMM17B, SNX10, SLC39A6, TSPAN7, THAP12, AKR1B10, COL6A2, HLA-DPA1, CASP1, SFN, EFR3A, RARRES1, RDH11, HS2ST1, DPM3, CCL19, PCP4, ADGRG2, FSTL1, DIO2, PI3, CPQ, RPL36, CROCCP2, CTTN,
PPP1CC, ATP6V1D, SNRPD2, TMX1, SYNGR2, MRPS2, ZNF512B, DHCR7, ATP6V0E2, RNPS1, ANXA2, HSPB6, SLC37A4, APLP2, RBM26, HTR2B, SMURF2, SLC25A1, RAPSN, DPY19L1, DNAJC12, LARS1, FGF13, LBH, COG5,
IL2RB, EPS8, ZNF226, PRPH, IGF1, TENT5C, DEFA6, FGL2, ATP8B4, HSPA13, SCN3A, RSU1, TIMP1, TMEM258, PRDX2, TFF1, GATA3, APOC2, CD163, UQCR11, SLC25A37, PLAU, WSB2, CITED2, IDH3A

Decreased expression (250):
SLC1A1, GPRC5A, NFATC3, ZNF395, SIK1, RGCC, KCNJ15, PTGS2, ADO, MAT2A, AUTS2, NUDT9, MSLN, CEACAM6, FAM107A, SORL1, FOLR1, BMP2, METRN, SSBP2, EGR1, LAMP3, EDN1, IFIT1, CYP4B1,
NEBL, MMP10, KRT7, NTRK2, ERBB4, S100P, ZDHHC11, FLRT3, LCN2, FOXD1, CLC, FEZ1, FAIM, INHBA, ISG15, SCNN1A, EFNA1, HBEGF, TUBA4A, RIPK4, PRG2, TOR1A, BPHL, AKAP12, CEBPD,
ADIRF, IGF2BP3, SCGB1A1, EGR2, PLLP, EIF6, WWC1, ANXA11, SLPI, SLC2A10, CLIP2, CARMIL1, MYRF, KIAA0040, NT5E, EFEMP1, MLF1, CRISP3, TEX10, HMGCS2, ELF3, MX1, NPTX2, DKK3, CAMP,
MUC4, MAL, CX3CL1, CYFIP2, PENK, PCBP1, MUC16, ITM2C, MN1, TMPRSS4, TP53I3, UBE2L6, IFRD2, RRAD, SFTPA2, NQO1, INSR, ZBED2, SOBP, TM4SF1, CD9, PROM1, FOXG1, LTBP2, DOCK9,
TGFA, JPT2, DHRS3, RFTN1, CTSV, CHST15, SYBU, LCP1, CAST, HMGA1, LAMC2, ZNF423, ALDH5A1, SLC16A5, PLA2G4A, GPM6A, SLC12A7, ARNT2, PER1, EIF5, TACC2, TFDP1, ACSF2, FOLR3, CRELD2,
IFIH1, SCGB2A2, TCP1, RNF167, TMBIM1, ESRP1, PLEKHM1, BHLHE41, SGK1, FIS1, RABGAP1, ANXA1, ANXA3, CDA, TMC5, SFRP1, IVNS1ABP, DOCK4, CLIC5, CRYAB, ADD3, PBX3, AOC1, TPPP3, PELI1,
APOLD1, TWIST1, HTRA1, AQP1, HSPA1A, E2F3, MGLL, CSGALNACT1, FOXC1, FCN3, SMAD3, AREG, KRT13, SGCE, PER2, ID4, HLA-DQA1, MT1M, ASAP2, CPS1, SIRPA, TFPI2, ANP32B, DEFB1, FDX1,
FUT1, CALM3, LAMB3, SYNM, ALDH1A3, SORBS3, TJP2, COL4A3, KLF9, HNRNPH3, PTPRK, MGMT, LIMK2, GRAMD1C, ACKR3, WLS, HAS1, SDC4, ALDH3B1, HNRNPF, RAB11FIP1, GAREM1, MET, RPS4Y1, TCF7L1,
MVP, CTDSPL, KLK10, TES, SASH1, B4GALT5, DEFA4, VAMP8, FZD10, ODC1, EML1, HNRNPA0, SLCO4A1, PNMA8A, SPINT1, BAMBI, FST, CDV3, CALB1, VWF, IL1R1, CCN2, MCM7, SNX13, RAB40B,
POLR2D, CEACAM8, BTG3, LPCAT1, TSPAN1, WNT5A, ALDOB, PKP4, OLIG2, CIAO3, EPAS1, EIF4EBP2, FBP1, PDCD4, IFI44, SFTPB, SOWAHC, HNRNPD, SCGB2A1, SPRR3, MUC5AC, TSPAN8, TRAF4, PSMD4, ZNF165
